Untreated Residual Bcc Hedgehog GSE101504 1
Mus musculus, Enrichr library RNAseq Automatic GEO Signatures Mouse

Study: GSE101504
Set type: genes differentially expressed between conditions of a GEO RNA-seq study

Up-regulated or higher (250):
Arhgef17 Cyth3 Gucy2g Scarb1 Slc38a4 Dnmt3a Auts2 Inpp5j Mcam Lrp12 Dennd5a Clcn2 Adamtsl1 Gm15425 Fndc3b Sh3pxd2a Tmem8b Nck2 Tanc2 Hectd2 Tsc22d1 Hhip Rfx3 Synpo2 Pla2g3
Pcdhgb4 Nlgn2 Fras1 Pias2 Cacna1g Bnc1 Fbn2 Rai14 Armh4 Syngap1 Dennd1a Nedd9 Srgap1 Ints6l Ext1 Mtmr7 Pcdhga8 Pik3cg Arhgap31 Gm973 Ddhd1 Traf4 Setbp1 Agl Arl8a
Slc8a2 S100pbp Vcan Nrcam Sec24d Zfp37 Ncam1 Adgra2 Cpxm1 Ace Plod2 Cdc14a Egr3 Ift81 Gm9821 Actn1 Stxbp4 Tbc1d24 Fmnl3 Pcsk5 Epb41l4b Tnik Iqch Gdpd5 Heyl
Adamts4 St8sia2 Tcaf1 Lpgat1 Ephb4 Npr2 Col27a1 Ptch1 Cbx6 Klhl22 Prdm1 Grik4 Lama5 Col25a1 Fndc1 Pdzrn3 Pappa Fndc3a Wif1 Lef1 Gja1 N4bp3 Prss35 Fstl1 Col4a1
Kirrel1 Coch Nckap5l Col4a4 Pi15 Smad3 Pxdn Etv4 Cdc42bpa Adcy7 Trabd2b Fmnl2 Dnaaf9 Crispld1 Farp1 Sorl1 Tsku Hoxc8 Lamc1 Arhgef25 Fbln1 Sdc3 Slc39a14 Ctbp2 Dmd
D930048N14Rik Prune2 Aff3 Fnbp1l Slc7a2 Ebf1 Cxxc4 Slc36a1 Tcf7l2 Garem1 Hip1 Agrn Slco4a1 Dkk3 Myef2 Rhbdf2 Rprd1a Peg3 Mpdz Pcdhgc3 Pdgfa Hspg2 Nrp2 Clip3 Adamts1
Gm11653 Tmtc2 Ston2 Fbln2 Heg1 Tcf7l1 Ptpru Fgfr1 Bgn Itpk1 Rybp Npnt Pam Flrt2 Elmo1 Omg Cspg4 Sox13 Chd3 Numbl Myo1b Pld1 Mgat4a Trpv4 Nf1
Trib2 Tenm2 Lhx2 Glis2 Zkscan3 Mical3 Rnf26rt Fam78b Igfbp7 Mmp14 Sulf1 Pkhd1l1 Plekhg1 Spry1 Cnksr2 Gtf2ird1 Ccp110 Cntfr Wipi1 Orai2 Klhl29 Pde4d Fah Pcdhb14 Scnn1b
Cltb Gabbr1 Igsf3 Itgb6 Robo2 Edn1 Fermt2 Synpo Skil Furin Fam13a Sh3rf1 Serpina9 Ptch2 Dock9 Igf1r Golm2 Map1b Pdlim7 Flna Cald1 Thsd1 Sms Tgif2 Enox1
Lamb1 Rasgef1b Ankrd10 Chrna4 Gxylt2 Il17rd Etv5 Tnn Mical2 Smox Frem2 Sdk2 Tll1 Rerg Cdkn2b Eps8 Sorcs2 Ehd3 Scmh1 Arhgef40 Spsb1 Peak1 Sgms2 Smtn Dio2

Down-regulated or lower (250):
6430548M08Rik, Loricrin, Abca12, Abcc4, Abcg1, Ackr4, Acsbg1, Acsl1, Adgrf2, Adgrf4, Adgrl2, Adh7, Aff1, Agmo, Ago4, Ahnak, Ahnak2, Ahr, AIM1, Aldh3a1, Ankrd35, Ankrd50, Ano1, Anxa7, Anxa8,
Anxa9, Apcdd1, Apoc1, Aqp3, Ar, Arl4a, Asprv1, Atp10b, Atp6v1c2, Axin2, Ca13, Cachd1, Calm5, Camkk1, Cav2, Ccl27a, Ccnd2, Cd109, Cd59a, Cdh1, Cdh13, Cds1, Cdsn, Cers6, Clca2,
Clca3a1, Clca3a2, Cldn23, Clic3, Clip4, Cobl, Col8a1, Crct1, Csprs, Cst3, Cttnbp2, Cyp2b19, Cyp4b1, Cyp4f37, Cysrt1, Dapl1, Dennd4c, Dgat2, Dhx32, Dkkl1, Dlg2, Dpyd, Dsc3, Dsg1a, Dsp,
Dusp22, Edaradd, Eef1d, Entrep1, Eps8l1, Erlin1, Exph5, Fam234b, Fam25a, Fam3b, Fcgbp, Flg, Flg2, Fnbp1, Fndc9, Foxn1, Frmd6, Fut2, Fzd10, Fzd6, Gal3st1, Gas7, Ggt6, Gltp, Gm10113,
Gm17743, Gm7592, Gm94, Gramd1c, Gsn, Gstm1, Gsto1, Guca2a, H2-Ab1, H2-DMa, Hal, Hpgds, Htr2c, Ikzf2, Il22ra2, Il33, Il36rn, Il7, Ipmk, Itm2b, Ivl, Jade1, Kcnj2, Klf3, Krt10,
Krt14, Krt23, Krt32, Krt77, Krt80, L1cam, Lacc1, Lamp2, Lce1a1, Lce1c, Lce1e, Lce1g, Lce1h, Lce1i, Lce1j, Lce1l, Lce6a, Lgals3, Lgals9, Lipk, Lipm, Lmo7, Lypd5, Mab21l4, Mall,
Map4k3, Mcur1, Met, Mfsd6, Mpzl3, Mt4, Mycl, Net1, Neurl1b, Nfatc2, Nipal2, Npbwr1, Tec, Oas1f, Pcdh19, Pik3c2g, Pik3cb, Pkib, Plaat3, Pou2f3, Ppl, Mbp, Prickle2, Prkaa2, Prlr,
Prob1, Psen1, Ptger4, Ptgr1, Ptgs1, Tns1, Rab38, Rab3d, Rasgrf1, Rasgrp1, Rassf7, Dsc1, Ripk4, Rnf144b, Rpl13, Rpl14, Rpl17, Rpl18a, Rpl21, Rpl32, Rpl37, Rps11, Rps16, Rps26, Rps28,
Rps5, Rtn1, Sack1c, Scel, Sema4b, Serpina16, Serpinb7, Sh2d4a, Sh3rf2, Skint10, Skint3, Skint9, Slc15a1, Slc16a13, Slc16a14, Slc22a4, Slc24a2, Slc24a3, Slc44a2, Slc5a9, Slc6a2, Smpdl3a, Sostdc1, Sox21, Sox7,
Spink5, Spocd1, Sptbn2, Sptlc3, Stim1, Susd2, Tacstd2, Tent5a, Tgfbi, Thbd, Thsd4, Tincr, Tjp3, Tlcd3a, Tmem45a, Tmprss11f, Tmprss4, Tnfrsf19, Tnxb, Tppp, Use1, Vsig10l, Xkrx, Zfp652, Zfp750
